Organism: Mus musculus
Source: Enrichr library RNAseq Automatic GEO Signatures Mouse
Set type: genes differentially expressed between conditions of a GEO RNA-seq study

Up-regulated or higher (250):
Habp4, Rnf187, Fgf13, Prph, Elof1, Rab1b, Nedd8, Arl6ip4, Dctn5, Arl8a, Wdr83os, Coa6, Rnf6, Cxxc5, Sumo3, Prelid1, GM20721, Ube2a, Prr13, Ogfod1, Eeig2, Hint1, Klc2, Banf1, Aldh3b2,
Mims2, Rheb, Pebp1, Csnk1e, Commd1, Tmsb10, Dynlt3, Tprg1l, Mrps12, Marcksl1, Shox2, Mgst3, Pomp, Arl2, BC029214, Eif1b, Eri3, Cdk5r1, Srp9, Evl, Atp6v1f, Acyp2, Cfl1, Pam16l, Mrpl12,
Ranbp1, Ywhah, Prmt2, Ctxn2, Sncb, 1500011B03Rik, Ndufb4c, Avpi1, Hrh3, Mtch1, Mrpl28, Glra2, Tbc1d7, Praf2, Snu13, Iscu, Cisd1, Slc25a22, Serp2, Usp50, Romo1, Nrsn2, Rac3, Polr2m, Dbndd1,
Slc30a9, Dctn1, Dnajc30, Mrps25, Rph3a, Bmerb1, Lsm12, Sh3bp1, Cuta, GM21987, Oaz1, Rnf220, Nsg2, Cisd3, Ap2m1, Ncald, Ifitm10, Chchd2, Aprt, Atp5pb, Ndufc2, Srp14, Smim18, Atp5mc3, Nicol1,
Atp5f1d, Grcc10, Zcchc17, Arhgdig, Chmp5, Ndufs7, Rab15, Nyap1, Tceal9, Bex3, Arpc4, Tcf25, Smyd2, Stub1, Cmas, Lars2, Ap1s1, Snca, Tbca, Kifc2, Hspbp1, Nme1, Atp5mj, Gtf2h5, Sf3b5,
Inpp5a, Cox5a, Gfra4, Rab3a, Gng3, Dusp28, Pam16, Tusc2, Abhd8, Tunar, Tomm7, Sult4a1, Zwint, Ndufa1, Mrpl41, Coxfa4, Scoc, Stx1a, Septin5, Atp6v1g2, Rab3b, Tpm1, Fibp, Chchd4, Ap2s1,
Coq7, F8a, Kctd13, Adissp, Rab11b, Mrpl43, Ndufv2, Prdx5, Stmn3, Hcfc1r1, Gabarapl1, Mrpl36, Efhd2, Gbx2, Grk2, Rexo1, Ube2v1, Ndufb3, Cops7a, Syt5, Gm10221, Erhrt-ps, Pmm1, Cox6a2, Gabarapl2,
Rnf11, Pak1, Cbarp, Pcbd1, Slc25a39, Fkbp1b, Nrep, Akr1a1, Cdk16, Rnasek, Calm2, Higd2a, Scn1b, Dtx3, Tmem11, Ankrd6, Ube2e1, Uqcrh, Klc1, Coa3, Necab2, Stmn1, Vamp2, Naa60, Ndufs5,
Trappc2l, Tagln3, Txn1, Arhgap44, Snrpd1, Gpx3, Sumo2, Snx3, Oxtr, Uqcr11, Doc2b, Camkv, Rrp7a, Nbdy, Mrps33, Calb2, Nalf1, Krt1, Arf1, Sdhc, Mlf2, Cebpzos, Bud31, Lhx2, Nme3,
Ndufa11, Ift20, Acyp1, Mtfp1, Phf5a, Polr2c, Uqcrq, Pithd1, Ndufa13, Rab4b, Bex1, Rnf227, Chst1, Cdk5, Samd14, Fxyd6, Nap1l5, S100a10, Spryd3, Cib2, Sdr39u1, Bmyc, Gng2, Oaz2, Fxyd7

Down-regulated or lower (250):
2310022B05Rik, 4930447C04Rik, 5031439G07Rik, 9930111J21Rik2, Abhd4, AC152063.15, Acap2, Acsbg1, Adhfe1, Ago3, Akap13, Aldh1a1, Aldoc, Alms1, Amy1, Ankhd1, Ankrd16, Ankub1, Anln, Apod, Apoe, Appl2, Aqp4, Arhgap31, Arhgef10,
Arrdc3, Aspa, Atad2b, Atf7, Atp1a2, Bcas1, Ca2, Cd2ap, Cd46, Cdc42ep1, Cdr1, Cers2, Chd7, Chdh, Chka, Cldn11, Clic4, Clk1, Cmtm5, Cntrl, Cplane1, Cryab, Cspp1, Csrp1, Ctnnal1,
Daam2, Daw1, Dio2, Dnaaf9, Dnah3, Dnah7b, Dock5, Dusp11, Efhd1, Epas1, Erbb3, Erbin, Ermn, Fa2h, Fam107a, Fbxw15, Fermt2, Fgfr2, Flnb, Fmn1, Frmd8, Fyco1, Gab1, Gabpb2, Gad1,
Gad2, Gatm, Gfap, Gjc3, Gltp, Glul, Gm11410, Gm13722, Gm14391, Gm17131, Gm17132, Gm21244, GM21897, Gm37102, Gm37515, Gm38356, Gm42669, Gm42672, Gm42785, Gm42857, Gm42927, Gm43540, Gm44715, Gm45038, Gm7496,
Gna13, Golgb1, Gpm6b, Gpr17, Gpr37, Gpr37l1, Gramd2b, Gstm1, Hbb-bs, Hepacam, Hip1, Hipk2, Hook3, Igsf11, Il33, Inppl1, Ints6l, Itih5, Kcnj10, Kif1c, Laptm5, Leng8, Lims2, Lpp, Lrch3,
Macf1, Magt1, Mal, Map2, Mdn1, Mlip, Mmachc, Mmd2, Mobp, Mog, mt-Atp6, mt-Atp8, mt-Co1, mt-Co2, mt-Co3, mt-Cytb, mt-Nd1, mt-Nd2, mt-Nd4, mt-Nd4l, mt-Nd5, mt-Nd6, Mag, Mtrnr2l7, Myo6,
Myrf, Neu4, Nfat5, Nfia, Nktr, Nopchap1, Nphp3, Cnp, Nrsn1, Ntsr2, Nwd1, Ogt, Olig1, Olig2, Onecut2, Padi2, Pcdh15, Pcf11, Pclo, Pde8a, Pdk4, Phldb1, Pign, Pik3c2b, Plaat3,
Plekhb1, Plekhf1, Plekhh1, Pllp, Plp1, Plxnb3, Pon2, Prex1, Mbp, Prkcq, Prkd3, Prr5l, Psat1, Ptgds, Ptpn13, Qki, Rab31, Rasgrp3, Rassf2, Reep3, Rftn2, Rgs5, Rhog, Rock1, Rsrp1,
Ryr3, S100a16, S100b, Saa3, Sdc4, Selenop, Slc1a3, Slc32a1, Slc38a6, Slc4a4, Slc6a11, Slc7a2, Smg1, Snhg11, Sorbs3, Sox1, Sox10, Sparc, Spop, Sptan1, Stard9, Stxbp3, Syne1, Tgfa, Tia1,
Timp4, Tmbim1, Tmem181b-ps, Tmem229a, Tmem278, Tmem63a, Tmem72, Tnfaip6, Tns3, Trank1, Trf, Tulp1, Ubn2, Ugt8a, Usp40, Vamp3, Vcan, Wsb1, Zcchc24, Zcchc7, Zfp229, Zfp280d, Zfp36l1, Zfp488, Zkscan3

Gene list: Thalamus Slc17A6-Trap Jx883 Line GSE136690 1
Study: GSE136690
